Organism: Homo sapiens
Source: Enrichr library RNAseq Automatic GEO Signatures Human
Set type: genes differentially expressed between conditions of a GEO RNA-seq study

Up-regulated or higher (250):
ABCA6, ABCA7, ABCA8, ABCG1, ABTB2, ACTA2, ACTC1, ADAM33, ADD3, ADPRHL1, AKAP13, AKR1C1, AKR1C2, AKR1C3, ALAD, ALDH1A1, ALDH3A2, ANKRD1, ARID4A, ARRDC3, ATP11A, ATP1A1, ATP1B3, AVPI1, BBS12,
BCL6, BDNF, BMP1, C1orf115, C1QTNF1, C1R, C1S, C3orf36, CA12, CACNA1C, CASP9, CAVIN2, CCDC107, CCDC80, CCN4, CD55, CEBPD, CEP68, CH507-42P11.8, CHCHD7, CHMP1B, CLSTN3, CMAHP, CMKLR2, CNTN3,
COL17A1, COL3A1, COL4A1, COL4A2, COL4A5, COL5A2, COL8A1, CPM, CSGALNACT1, CTDSPL, CYTL1, DCHS2, DCN, DEPTOR, DIO2, DIXDC1, DMBT1, DMD, DPYSL2, DUSP1, EBF2, EFEMP1, ELAPOR2, EPAS1, EPSTI1,
FAM167A, FAM53C, FAT4, FGD4, FLOT1, FLRT3, FOSL2, FOXO4, FRAS1, FYN, FZD4, GABARAPL1, GALNT1, GAS1, GCLC, GDF6, GPRC5A, GRAMD1B, GRAMD2B, HELZ2, HIP1R, HS3ST3B1, HSD17B2, HTRA1, ID1,
ID2, ID3, IDO1, IFNGR1, IGFBP4, IL10RB, IRS2, ITGA1, ITGA5, ITGAV, ITGBL1, ITPKC, KCNH1, KCTD12, KIF13B, KIT, KLF4, KLF9, LAMA2, LAMB1, LBH, LDHA, LIMCH1, LMOD1, LRRK2,
LTBP1, LUM, MAFK, MAMDC2, MAML3, MAP2, MAP3K8, MARCHF10, MCF2, MCTP2, MFAP3L, MFSD6, MKNK2, MME, MOCOS, MPZL2, MT1E, MUC13, MXRA7, MYPN, NBPF26, NDRG1, NID2, NLGN4X, NNMT,
NPC1, NPR3, NR4A3, NRCAM, NT5DC3, NUAK1, OSBP2, OTULINL, P4HA3, PBXIP1, PCDH18, PDE3A, PDE4D, PDE7B, PDGFRB, PER1, PFKP, PIEZO2, PLAT, PLD1, PLEKHA7, PLSCR4, PLXDC2, PNRC1, PPP1R3B,
PRICKLE2, PRR5L, PRSS23, PRUNE2, PTGES, PTK7, PTPRJ, PTPRM, PXYLP1, PYGB, PYGL, RBBP8NL, RCAN1, RGS2, RIC1, RNF150, ROS1, S100A10, S1PR1, SDK1, SEC14L2, SELENOP, SEMA5A, SEPTIN6, SERAC1,
SESN3, SGK1, SIDT2, SIK2, SIPA1L2, SLC16A12, SLC19A2, SLC22A5, SLC3A2, SLC43A2, SLC44A1, SLC46A3, SLC7A5, SLC7A8, SLCO2A1, SMIM3, SMOC1, SORBS1, SPINK13, SPTLC3, SRPX2, ST3GAL1, STOM, SVEP1, SYNPO2,
TANC1, TCAF1, TEX2, TGIF1, TIPARP, TMEM120B, TMEM132B, TMEM164, TMEM178B, TMTC1, TMX4, TNS2, TP53I3, TPRA1, TRIM22, TSC22D3, UGP2, UNC13B, WNT5A, ZDHHC9, ZER1, ZFP36, ZNF189, ZNF331, ZNF844

Down-regulated or lower (250):
CLDN14, INHBA, CD274, NTNG1, ADTRP, EVI2A, CXCL8, ABCC9, DOK5, IL1A, LPAR1, S100A16, CORO1C, SLC20A2, CXCL5, COL13A1, SH3BP5L, RIN2, G0S2, FZD8, MTAP, TRPM2, SNCAIP, NCF2, GPAT3,
MEAK7, ATP8B1, NRG1, ITGA3, CSF3, NABP1, EXT1, AMIGO2, CLDN12, ADRB2, LIF, IL7R, FAM180A, EPGN, ADAMTS6, MSANTD3, FGF1, FOXD1, ESM1, ADAMTS1, LAMB3, TMEM154, IER3, MAP3K7CL, ARHGAP11A,
GINS3, SPHK1, TMEM158, BMP2, TMEM200A, EHF, RGS3, SSR3, SH2B3, LRRC17, CSF2, FRMD6, IL1B, ENO2, NT5E, ASPH, RPSAP52, KCNMA1, RALA, RGS4, TCF19, SERPINB7, SLC8A1, SLC4A7, TGFA,
ARHGAP18, ZNF792, CLMP, ITGA2, POLR3A, EMP1, GEM, PPIF, SEMA7A, ATP8A1, ODC1, ALPL, DUSP6, KRT14, CLIP4, CHST11, TJP2, ABL2, CLEC2B, SOCS3, HDAC9, LRRC8C, TNC, PARM1, DIRC3,
PRRX1, KITLG, RFTN1, AKAP12, CCL3, BACH1, RND3, CCBE1, CD44, CDK17, HRH1, EPHA2, VIM, SLC9A7, F2RL2, STARD13, VEGFC, ADAMTSL1, GPR176, DOCK10, LRRC38, EDN1, MACIR, CEP170, PTMA,
SP140, FMNL3, BMAL2, ETS1, ADAM19, PSMD2, HAS2, EPHB2, STC1, PHLDB2, ODAD2, CORO2B, APCDD1L, WSB2, RGMB, GREM1, FMN2, STC2, VEPH1, XDH, HBEGF, LDLR, CNIH3, SLC20A1, AJAP1,
SACS, MCC, TSPAN5, FYB1, ECI2, KIAA1549L, CTSS, SMAGP, CLIC1, INSIG1, EGR1, ANKRD13A, TBC1D2, NTM, STEAP3, HMGA2, SERPINB2, PKIA, IGFBP3, CDK4, DOCK4, NAV3, SPRY2, C3orf52, CCND1,
AK5, TRHDE, NF2, PODXL, MPP4, LPXN, PLAU, ENC1, GTF2F2, FGF5, DAB2, FRMD4A, KCNJ15, ITGA6, DKK2, CFLAR, FERMT1, CACYBP, EML1, SCG5, MMP14, RAB3B, MGLL, POU2F2, ELK3,
DCBLD2, RASA3, DSEL, AC008522.1, SH3RF1, POLR3G, BCL2A1, AC013461.1, SH3BP4, ZNF185, TMCC3, LAMC2, SYNJ2, MB21D2, PHLDA1, SPOCD1, TUBA1C, ETS2, EHD4, ANTXR2, LCP1, PTPRN2, TBX3, GJA1, RRM2,
PLAUR, ASB1, NRP1, ARHGDIB, SEMA3A, SMURF2, OAF, MYO10, HHIP, NCEH1, MYEOV, E2F7, INSYN2B, ARHGAP22, PLEK2, NEDD4L, SAMD3, KBTBD8, CNST, MET, HMGA1, RAC2, KIRREL1, ACP7, FOXP1

Set: Htert-Hma Myometrial Forskolin Interleukin-1Β GSE134896 5
Study: GSE134896
